Amiodarone-147 mg/kg in CMC-Rat-Liver-5d
Rattus norvegicus, Enrichr library DrugMatrix

Set type: genes differentially expressed in rat or human cells and tissues after a compound
Resource: https://ntp.niehs.nih.gov/drugmatrix/

Up-regulated or higher (295):
Pdia4, Adamtsl4, Sub1, Serpind1, Dennd2b, Asgr1, Wbp2, Foxa2, Hibadh, Sec11a, Glyatl2, Atp5f1c, Slc10a1, Cyp7a1, Apoa2, Tmem205, Acox2, Tmem97, Fdft1, Insig2, Lss, Tubb4b, Pgcka1, Rdh7, Atp1b1,
Haao, Sft2d2, Cdh1, Cdo1, Aox1, Sod2, Crat, Mccc1, Tmed2, Macrod1, Pitpnb, Psma4, Nae1, Adh1c, Acsl3, Nsdhl, Magt1, Pgrmc1, Tfg, Dpyd, Nrbp2, Cyb5a, Cyp1a2, Fmo5, Pccb,
Pbld1, Myh9, UGT1A6, Ephx1, Hmgcs1, Slc22a18, Prdx1, G3bp2, Nipsnap1, Atp5mc1, Hsd17b2, Dpp4, Ak3, Cyp3a9, Pigr, Me1, Ece1, RGD1565889, Prodh2, Fbxo9, Sgta, Ddc, Pacc1, Abcb11, Rapgef4,
Eef2, Cebpa, Echs1, Cyp3a18, Ppp2r1b, Cd36, Timm23, Acox1, Churc1, Gsta3, Ppm1a, Atp6ap2, Psme2, Ctss, Slc25a10, Alcam, Wbp1l, Plpp3, Cmtr1, Jade1, Man2c1, Pgrmc2, Rexo4, Prlr, Arf5,
Bri3, Gadd45a, Hmgcr, Cxxc5, Hsd17b6, Cyp2a2, Rab29, Acss2, Serpina10, Mtarc2, Napa, Cyp51, Pmpca, Inmt, Acsl4, Bet1, Secisbp2l, Cbs, Hprt1, Commd5, Taldo1, Psmb3, Hspb8, Mvk, Cyp2c22,
Atp5mc2, Mst1, Ndufa5, Mlycd, Mvd, Tram1, Ssr4, Iah1, Suclg1, Gabarap, Acadvl, Asgr2, Nudt7, Lamtor1, Cyp4f6, C4bpa, Slc27a2, Ftcd, Pdia3, Ddhd1, Irf1, Zfp36l2, Cp, Mtch2, Lamp1,
Acp2, Nqo1, Echdc1, Ehhadh, Psma1, Otc, Plekhb1, Plcg1, Fzd5, Selenof, RGD1564906, Cyp2c6, Copz1, Slc22a1, Decr1, Tat, Mfn2, Zfyve21, Cfi, Mgst1, Idi1, Pex11a, Dhtkd1, Ppif, Arap1,
Acads, Tmem176a, CES5, Itih3, Cpped1, Vdac3, Acadl, Cyp3a23-3a1, Ebpl, Pon1, Pdk2, Hpn, Lamp2, Tpsb2, Abhd14b, C1h19orf12, Slco1a1, Nit2, Mrfap1, Cltc, Akr1a1, Clu, Ethe1, Cth, Mal2,
Psma5, P4hb, Kmo, Cavin3, Hp, Dmgdh, Mgat1, Orm1, Kiaa1191, Gamt, Fkbp1a, Calm3, Oas1k, Ccs, Fads1, Csad, Trappc13, Lcat, Fam91a1, Hnrnpk, Rnf130, Azgp1, RGD1565157, Entpd4, Fads2,
Canx, Gdi2, Adtrp, Cycs, Slc38a3, Nme2, Ivd, Mtarc1, Ahcy, Tmem14c, Xylb, Tgm2, Kank1, F5, Ibsp, Txn1, Tm9sf1, Cept1, Selenow, Acaa1b, Rpl10, Plk2, Ppp1r3c, Afg3l2, Apoe,
Akr1c14, Akr1d1, Bmp1, Ppfibp1, Retsat, Cdc50a, Comt, Tst, Avpr1a, Vegfa, Cyb5b, Atp5pb, Msmo1, Emc3, Nudt4, Plaat3, Abcc2, Crot, Apcs, Thnsl2, Fabp1, Osgin1, Sc5d, Map2k1, Rpsa,
Snw1, Slc6a13, Ebp, Cyp4b1, Tprg1l, C9, Gsta2, Pemt, Upb1, C3, Copb2, Sypl1, Acaa2, Aldh3a2, Hfe, Pdk4, Cyp2e1, Sod1, Wdr13, Klkb1

Down-regulated or lower (305):
RT1-Da, Crem, Smpd1, Adhfe1, Rnls, LOC498277, Gys2, Rexo2, Mgat4b, Ppa1, Fetub, Tmed7, Hao2, Cd302, Dio1, Sts, Park7, Slc39a4, Rnf128, Rpl6, As3mt, Chkb, Cisd3, Vtn, Slc22a7,
Eif2s1, Sdc2, Slc16a1, Psmb4, Serpina3n, Fcna, Gnpnat1, Tmem50a, Rps15, Lipc, Lypla1, Alas2, Hspe1, Pecr, Eif2s2, Hadh, Fmo1, Cyp2c11, Akap4, Rnf139, Mrpl18, Pts, Lamtor2, Cox7a2l, Alb,
Depp1, Rcl1, Tle5, Slc40a1, Gcgr, Tpt1, Stac3, Apoa5, Mrpl42, Lmbrd1, Gk, Ldha, Sdf2l1, Rps19, Cdv3l1, Atp5f1a, Dusp2, Sparc, Rnaset2, Nfib, Nrep, SULT1C1, Mrpl16, Rarres2, Ces1c,
Cmpk1, RGD1561181, Alad, Btg2, Mrps33, Itih4, Tmem256, Ugp2, Ube2b, Pxmp4, F10, Vmp1, Gckr, Dgat2, Ndufb8, Srrm2, Cpq, G6pc1, Slc66a2, Eef1b2, Mmp2, Nptxr, Hmgn1, Ldhal1, Tbca,
HSD3B, Creg1, Trappc1, Cd74, Yipf1, Cdh17, Hnrnpm, Cisd1, Mat1a, Urah, Csrp1, Marchf6, Ran, Ssna1, Zfp354a, Tmem135, Egfr, Phlda3, Acsl1, Sar1b, Timm10, Papss2, Cmbl, Pah, Pyroxd2,
Auh, Stmn1, Msrb1, Rps17, Sult2a1, Rpl35a, Dexi, Slc39a8, Eif5, Rpl12, Rps20, Hmga2, Swi5, Mif, Ugdh, Sdhb, Acta2, Uqcrh, Hsd17b10, Atp5po, Pef1, Rdh16, Ip6k1, Tob2, Tgoln2,
Gars1, Tmed9, Atp5mc3, Rpl29, G0s2, Uqcc2, Erp29, Dnase1l3, Acly, Ca3, Mgmt, Agt, Serpina3c, Gc, Carhsp1, Chst10, Rps6, Ndufb7, Os9, Tcp1, Gstm1, Pnpla2, Ubqln1, Abhd2, Cox7b,
Ugt2b15, Rnase4, Rps3a, LOC679725, Sult1a1, Sult1e1, Sephs2, Mbl1, Sert1, Prdx4, Spp2, Osbpl9, Ctsd, Gspt1, Smim14, Sars1, Rps5, Tars1, Hsd3b7, Pc, Ppdpf, Ltbp4, Wfdc2, Hrg, Tmem150a,
Fabp7, Glod5, Sorbs1, Rpl39, Pon2, Pnrc1, Rpl21, Creld2, Tmem53, Tmem248, Ccl6, Maob, Cox19, Nr1h4, C4bpb, Babam2, Gnmt, Ubl3, Gstt3, Rida, Eci3, Cops9, Ttn, Psmb7, R3hdm2,
Timm8a1, Mrpl27, Nlgn2, Tspan31, Grhpr, Cpn1, RGD1563521, Selenop, Apoc1, Ang, Pfdn1, Clp1, Hal, Rps8, Ndufa3, Tagln2, Htra1, Cpb2, Tacr1, Rbp1, Gck, Timm13, Acat1, Fbp1, Crym,
Agxt2, Mrpl28, Map2k5, Isca2, Med1, Luc7l2, Scn4a, Apoa1, Popdc2, Pfkfb1, Gbe1, Cxcl9, Pck1, Lman1, Atp5mf, Snx3, LOC120101643, C18h18orf32, Banf1, Slc46a1, Itpa, Cpt1a, Slpi, Pgap6, Baat,
Bsg, Irak1, Raly, Adora3, Uqcrc2, Tsc22d1, Plg, Fth1, Rbis, Rps11, Etfb, Inhbe, Rpl32, Hspa8, Kcna2, Bnip3l, Fgb, Zfhx4, Prph, Tardbp, Slc25a30, Manf, Vps51, Fmo3, Mpst,
Serpina3m, Acadm, Hspa5, Ephx2, Khk
